# CPC006 SKLU1 6H-piplartine-10.0

Organism: Homo sapiens
Source: Enrichr library LINCS L1000 Chem Pert
Set type: genes differentially expressed after treatment with a drug or compound
Resource: https://clue.io/

Up-regulated or higher (111):
ABHD2, ABRAXAS2, ACO2, ADAMTS13, ADCK2, ADRA1A, AGO2, AK2, AMZ2, ANKRD36BP2, ANXA11, AP2S1, AP3S2, APEH, APOE, APPBP2, ASCL1, ASPH, ASPN, ATG9A, ATP2B2, ATP5F1D, ATP6V0A1, AURKA, BATF,
BAZ2A, BBX, BCKDK, BSPRY, BTF3P11, C5, C6orf62, CA12, CASP9, CBFA2T2, CCDC144A, CCL18, CD244, CFH, CLEC16A, CLN5, COL1A1, COPZ2, DCTN5, DCUN1D4, DICER1, DNAI2, DSG2, DTNB, ELOVL2,
EMX1, EPOR, ESR1, FAM234B, FN1, FOSL2, FRZB, GAPDH, GATA2, GNG5, GP2, GPR65, HCG4B, HEMK1, HERC6, HSP90B1, HUNK, IL16, IMPG1, IRS1, ITGA5, ITGA6, ITGA8, ITGB3, KLF3-AS1,
LAMB4, LDLRAP1, LSM14A, MAB21L1, MARS1, MBNL1, MELK, MIS18A, MLLT11, MNAT1, NPAS1, NPTN, NR0B1, NR0B2, NREP, OR10H2, PNMA2, PTK2B, RETREG2, RFC5, SCYL3, SMG7-AS1, ST18, TAF4, TATDN2,
TBC1D1, TIPARP, TMEM97, TNK2, UBE2C, UBE3B, VIPAS39, VPS26C, WASHC4, XK, ZNF768

Down-regulated or lower (78):
- DCLK1 (doublecortin like kinase 1)
- CTNNA1 (catenin alpha 1)
- ANK1 (ankyrin 1)
- PYGL (glycogen phosphorylase L)
- DUSP22 (dual specificity phosphatase 22)
- GNAO1 (G protein subunit alpha o1)
- ACAA2 (acetyl-CoA acyltransferase 2)
- CEP85 (centrosomal protein 85)
- WSB1 (WD repeat and SOCS box containing 1)
- GTF2E1 (general transcription factor IIE subunit 1)
- DLK2 (delta like non-canonical Notch ligand 2)
- MBD1 (methyl-CpG binding domain protein 1)
- PPP1R17 (protein phosphatase 1 regulatory subunit 17)
- TALDO1 (transaldolase 1)
- DOK4 (docking protein 4)
- PIP4K2B (phosphatidylinositol-5-phosphate 4-kinase type 2 beta)
- CD28 (CD28 molecule)
- RAMP2 (receptor activity modifying protein 2)
- BCAT1 (branched chain amino acid transaminase 1)
- GABRA2 (gamma-aminobutyric acid type A receptor subunit alpha2)
- MFSD1 (major facilitator superfamily domain containing 1)
- ATF7IP (activating transcription factor 7 interacting protein)
- ELF4 (E74 like ETS transcription factor 4)
- TXNL4B (thioredoxin like 4B)
- IL13RA1 (interleukin 13 receptor subunit alpha 1)
- FTSJ1 (FtsJ RNA 2'-O-methyltransferase 1)
- GET1 (guided entry of tail-anchored proteins factor 1)
- EFNA4 (ephrin A4)
- HLA-DMA (major histocompatibility complex, class II, DM alpha)
- CAPRIN2 (caprin family member 2)
- ASMT (acetylserotonin O-methyltransferase)
- COL19A1 (collagen type XIX alpha 1 chain)
- ZNHIT2 (zinc finger HIT-type containing 2)
- ZNHIT3 (zinc finger HIT-type containing 3)
- NRTN (neurturin)
- DHX9 (DExH-box helicase 9)
- TNFRSF4 (TNF receptor superfamily member 4)
- FAM149B1 (family with sequence similarity 149 member B1)
- CEP97 (centrosomal protein 97)
- CNOT7 (CCR4-NOT transcription complex subunit 7)
- CTAG2 (cancer/testis antigen 2)
- ALDH6A1 (aldehyde dehydrogenase 6 family member A1)
- DNAAF2 (dynein axonemal assembly factor 2)
- APOF (apolipoprotein F)
- ENPP1 (ectonucleotide pyrophosphatase/phosphodiesterase 1)
- ALG12 (ALG12 alpha-1,6-mannosyltransferase)
- ACTL7A (actin like 7A)
- EYA2 (EYA transcriptional coactivator and phosphatase 2)
- PFKL (phosphofructokinase, liver type)
- DDX3X (DEAD-box helicase 3 X-linked)
- H3C8 (H3 clustered histone 8)
- ASGR2 (asialoglycoprotein receptor 2)
- ZNF148 (zinc finger protein 148)
- BCL7A (BAF chromatin remodeling complex subunit BCL7A)
- PPP2R5D (protein phosphatase 2 regulatory subunit B'delta)
- GABRP (gamma-aminobutyric acid type A receptor subunit pi)
- GUF1 (GTP binding elongation factor GUF1)
- LPGAT1 (lysophosphatidylglycerol acyltransferase 1)
- ZMIZ1 (zinc finger MIZ-type containing 1)
- NRSN2 (neurensin 2)
- ZNF79 (zinc finger protein 79)
- GM2A (ganglioside GM2 activator)
- GJA5 (gap junction protein alpha 5)
- DHX38 (DEAH-box helicase 38)
- COPB2 (coat protein complex I subunit beta 2)
- ZNF787 (zinc finger protein 787)
- EVA1B (eva-1 homolog B)
- ERBB2 (erb-b2 receptor tyrosine kinase 2)
- CDK19 (cyclin dependent kinase 19)
- TANC2 (tetratricopeptide repeat, ankyrin repeat and coiled-coil containing 2)
- AARS1 (alanyl-tRNA synthetase 1)
- GATA3 (GATA binding protein 3)
- ZNF783 (zinc finger protein 783)
- FBXO11 (F-box protein 11)
- ZNHIT6 (zinc finger HIT-type containing 6)
- DHRS7B (dehydrogenase/reductase 7B)
- CD164 (CD164 molecule)
- ANAPC5 (anaphase promoting complex subunit 5)
